Organism: Homo sapiens
Source: Enrichr library LINCS L1000 Chem Pert Consensus Sigs
Set type: genes differentially expressed after treatment with a drug or compound
Resource: https://maayanlab.cloud/sigcom-lincs/#/Download

Up-regulated or higher (241):
TUBB4B, HSPA6, HMOX1, ZBTB10, ODC1, TAGLN2, NLRP2, PLK2, C4BPA, GGH, NCAM1, CD2, NUP153, GZMK, EIF1AX, LBH, RPS6KA5, ZNF551, RHOB, STK38L, FAM13B, KRT8, TCIM, CCT2, AZIN1,
RRS1, SOX17, CYP4B1, RGS1, HSPD1, GZMA, FILIP1L, THAP11, DNAJB2, SELENOW, CCL2, FEZ1, IER5, NKG7, CXCL13, VWF, ZNF264, ATP2A3, CCNH, HSPA8, ID1, GZMB, LYPD1, TSPAN13, ZNF586,
POP7, CSRP1, GPNMB, CKS2, CD69, FAR2, CDK17, KRR1, RESF1, ATG101, WT1, LAPTM4B, HIVEP1, FZD6, FABP5, SAT1, STAR, MAGEA12, MMP1, TPD52, FOS, HBB, HK2, PBX3, DNTTIP2,
BGN, PTPRN2, HEY1, CST7, MFAP3L, CLC, POLR2H, DNAJB1, GCLM, IDO1, ELN, CD320, DLC1, CCL5, SCG5, PPIF, TSPAN7, PRKCQ, RAB21, ACKR3, LEF1, SFRP4, HSPB8, SMC1A, SLC75A1,
IKZF1, DNAJC15, CLU, PKIA, METRN, JUN, SCGB1A1, IER2, TEX10, NAE1, RASL11B, EIF5, ATF3, ITM2C, HSPE1, GUSB, COG2, GFOD1, TOX, STK17A, MAGEA3, BIRC3, TLR2, SLC30A1, FSCN1,
IGFBP2, IFI27, BMP2, COL14A1, HSPH1, TSC22D1, CXCL9, STAT4, GAR1, CCND3, PRPS2, FXYD3, KLRB1, COL2A1, JCHAIN, GINS2, GTPBP8, PON2, SLC39A8, DKK3, ITK, LAMP3, HNRNPM, NTRK2, TENT5A,
RGS2, TARP, HSPA1A, HNRNPL, SGK1, PLEKHF2, MSLN, RHOBTB3, TSPAN1, AKR7A3, C1QA, ZNF12, PIR, DDX3X, ISG15, TFRC, GNAQ, RUNX3, LAMP5, MARCKSL1, GOLIM4, TLE1, TYMP, CDH19, IL7R,
MAGEA6, FZD10, CHST1, EIF5A, LAP3, TOB1, TFF3, ARFGEF1, RNASE1, NME1, RHOC, FGL2, PCDH17, FAM13A, IFI6, SYBU, BMP6, QKI, MT1M, WWP2, FYB1, GPR171, GJA4, TMEM70, COPS5,
ZFPM2, SAR1A, GRWD1, MYBL1, ZNF562, CADM1, PLCB4, AGR2, CPA3, ABCC5, TYROBP, HOPX, ANXA1, GIMAP6, ZNF302, GADD45B, EPCAM, RCL1, SLCO4A1, RRAD, SETD6, GCLC, IL2RB, TNIK, BAG3,
NEDD9, FOSB, CSF2RB, CD3D, IFI30, CD48, RAB11FIP1, HERC5, LYZ, NUTF2, SMS, EXOSC4, NCALD, PRDX4, RELN, EGR1

Down-regulated or lower (240):
AAMDC, ABAT, ACSL1, ACSL4, ADAMTS5, ADH1B, AFP, AHCYL1, AHNAK, AHNAK2, AHSG, ALDH1A2, ALDH3A2, ALG8, AMDHD2, ANPEP, ANXA11, AOX1, APOA2, APOC3, APOH, AREG, ARG2, ARMCX2, ASS1,
ATP2A2, ATP6V1D, BBOX1, BHMT2, BLNK, BLVRA, CADPS2, CALD1, CALML3, CAPN3, CD74, CDC20, CEACAM1, CFB, CHI3L1, CLASRP, CLCA4, CLTB, CNN1, COBLL1, COX7A1, CP, CRABP2, CRNN, CRYBG1,
CST6, CSTB, CYP1B1, CYP3A5, DCT, DDX3Y, DEFB1, DIP2C, DLST, DPYD, DUSP22, E2F2, EIF1AY, EMP1, ENPP2, EPN2, ERBB3, EVPL, EXOC7, F13A1, F5, FBLN1, FBXL5, FEZ2, FGB,
FGG, FN1, FOCAD, GABRE, GABRP, GALNT14, GJA1, GPATCH8, GPC3, GREB1, GSTA4, GTF2IRD1, HACD1, HIGD2A, HLX, HNMT, HOOK2, HOXA5, HOXC6, HSPA13, IDH1, IFITM2, IFITM3, IGFBP1, IGFBP4,
IGFBP5, IGFBP6, IRF4, JMJD6, KDELR3, KDM5D, KIF20A, KLHL21, KRT14, KRT15, KRT17, KRT5, LAMB1, LAPTM4A, LLGL2, LOX, LTF, LUM, MAPT, MEIS2, MLXIP, MME, MPDZ, MPZL2, MSMO1,
MSRB2, MXRA7, NARS2, NAV2, NHERF1, NISCH, NOVA1, NPIPA1, NPY, NRP1, NSDHL, NT5DC2, NT5E, NYNRIN, OLFM4, OSBPL10, OSMR, OXA1L, PAK1, PCOLCE2, PCYT2, PDE4B, PDE4DIP, PDGFD, PDZK1,
PDZK1IP1, PHF11, PHLDA2, PITX1, PKM, PLIN1, PLIN3, PNMA8A, POPDC3, PPL, PPME1, PPP1R1A, PRKCA, PRKD3, PROM1, PTPRG, PTX3, QPCT, RARRES1, RBM47, RBP4, RBPMS, RERE, RNH1, RPS4Y1,
RSL1D1, RTN2, S100A9, SCEL, SCNN1A, SCPEP1, SELENOP, SERPINA3, SERPINB1, SERPINB2, SERPINB5, SERPINF1, SETBP1, SFRP1, SKAP2, SLC2A5, SLC47A1, SLC4A1, SLC67A1, SLC9D1, SLURP1, SMARCA1, SMPDL3A, SREBF1, STC1,
STEAP1, STMN2, STXBP1, SULT1C2, SVIL, SYT17, TBC1D16, TF, TFF1, TFPI, TGFB1I1, TGFBR2, THBS2, TIMM9, TIMP3, TM4SF4, TMPRSS3, TNC, TNFRSF10B, TNS1, TOP2B, TPCN1, TPM2, TRIM29, TRPS1,
TSPAN4, TTC3, UGT2B28, UNC13B, VCL, VPREB1, VPREB3, VPS52, VSNL1, VTCN1, WIPI1, XPO7, YPEL5, ZBTB18, ZNF185

Gene set: ARG-A1-22
